# BRD-K37764012_PF-3758309_A549_24_h_0.04_um

Organism: Homo sapiens
Source: Harmonizome dataset LINCS L1000 CMAP Signatures of Differentially Expressed Genes for Small Molecules
Set type: small molecule perturbation
Association: gene-small molecule associations by differential expression of gene following small molecule perturbation
Measurement: gene expression by L1000 assay

Increased expression (16):
- 1060P11.3
- DSP (desmoplakin)
- FHL2 (four and a half LIM domains 2)
- FILIP1L (filamin A interacting protein 1 like)
- H2AC6 (H2A clustered histone 6)
- H2BC12 (H2B clustered histone 12)
- H2BC12L (H2B clustered histone 12 like)
- H2BC5 (H2B clustered histone 5)
- H2BC6 (H2B clustered histone 6)
- H2BC7 (H2B clustered histone 7)
- HSPA1A (heat shock protein family A (Hsp70) member 1A)
- KRT18 (keratin 18)
- SDC4 (syndecan 4)
- SPINK1 (serine peptidase inhibitor Kazal type 1)
- TGFA (transforming growth factor alpha)
- TNFRSF21 (TNF receptor superfamily member 21)

Decreased expression (23):
- TNC (tenascin C)
- VOPP1 (VOPP1 WW domain binding protein)
- LMO4 (LIM domain only 4)
- PHGDH (phosphoglycerate dehydrogenase)
- PSAT1 (phosphoserine aminotransferase 1)
- TCF4 (transcription factor 4)
- RNASE4 (ribonuclease A family member 4)
- PLIN2 (perilipin 2)
- CXCL12 (C-X-C motif chemokine ligand 12)
- MME (membrane metalloendopeptidase)
- IGKV4-1 (immunoglobulin kappa variable 4-1)
- SLC4A4 (solute carrier family 4 member 4)
- ST3GAL5 (ST3 beta-galactoside alpha-2,3-sialyltransferase 5)
- IGKC (immunoglobulin kappa constant)
- PYCR1 (pyrroline-5-carboxylate reductase 1)
- RGS1 (regulator of G protein signaling 1)
- CXCL8 (C-X-C motif chemokine ligand 8)
- DDIT4 (DNA damage inducible transcript 4)
- CCL2 (C-C motif chemokine ligand 2)
- ITM2A (integral membrane protein 2A)
- CEACAM6 (CEA cell adhesion molecule 6)
- IGL (immunoglobulin lambda locus)
- STC2 (stanniocalcin 2)
